Organism: Homo sapiens
Source: Enrichr library LINCS L1000 Chem Pert
Set type: genes differentially expressed after treatment with a drug or compound
Resource: https://clue.io/

Up-regulated or higher (7):
AP3S2, BLK, CDV3, DNAH3, DNAJC22, EPAS1, RAD50

Down-regulated or lower (11):
AGK, ATP2C1, CALCRL, DCAF6, NPAS2, NPEPL1, PKLR, REEP4, RPA1, RREB1, SLC37A4

Gene set: CPC004 VCAP 24H-diltiazem hydrochloride-10.0
